# SRRM1

Organism: Homo sapiens
Source: Harmonizome dataset CM4AI KOLF21J CRISPRi Gene Perturbation Atlas
Set type: gene perturbation
Association: gene-gene perturbation associations by differential expression of gene A following perturbation of gene B
Measurement: gene expression by RNA-seq

serine/arginine repetitive matrix 1.  (NCBI Entrez Gene Database, 10250)

Increased expression (271):
EPHA10, ETV2, CLRN1, MACF1, SLC25A34, ZNF221, GPR132, IRF8, RORC, CD200R1, FAM9B, NOD2, HUS1B, EDN3, NAT16, TCP11, ACSS1, CDC20B, GCNT7, DNAH10, SPNS3, GLP2R, GNRHR, SLC22A6, IL2RB,
FAM186A, SLC22A9, LVRN, AVP, FAM110D, ABHD15, SPHK1, EXOC3L1, SASH3, SLC22A4, ASIC4, TSSK1B, IL16, CHRDL2, ARMCX5-GPRASP2, SCTR, CEACAM21, OR51M1, PPP1R3C, CYGB, FAM167A, TWIST1, ZNF804B, SLC10A6, MYO9B,
KRT17, CNDP1, FGF9, CCDC87, TPRX1, BTBD16, EBI3, FAM3D, PCDHB13, C5orf52, TMIE, CLDN9, SPINK1, SPINK6, TMEM176A, DNASE1L3, GFRA3, ADGRE3, MAP1LC3C, RAET1E, CCDC144A, GPR6, PLEKHG7, CD93, IL12RB1,
NKX2-4, LAX1, NR1H4, PCDHB9, TM4SF1, CBLN2, SP7, FGFR3, PTGER4, TLR4, C1QL3, SPP2, RLN3, FERMT1, OC90, DNASE2B, SHCBP1L, HORMAD1, SH2D7, KCNJ9, KCNJ1, CATSPERD, LYVE1, FAM90A1, NR1I3,
MFAP5, RIMBP3C, REM1, CATSPERZ, RGCC, HOPX, P2RX1, KLK4, IRF4, ITGB2, ITGB3, TPPP2, DMRT2, MYMK, CFAP73, ZSCAN18, ADAM7, MEIOSIN, HAVCR1, AKNAD1, PAGE4, PCDHGA2, CFAP107, CFAP276, GPR68,
CTSS, PNMA6F, DIAPH2, GBX1, CLEC18B, PLA2G5, EOMES, ADRA2A, CSNK2A2IP, CHST5, PCDHAC2, ESPNL, CD28, LYPD5, MOS, H2BK1, TSPAN19, CSP2, C11orf42, EXD1, SERPINB8, SLCO2B1, YIPF7, PAGE2B, MAEL,
ABCA13, AVPR1B, TBC1D28, DNAJC22, PRSS50, PRSS54, AMER2, LTB4R2, POTEJ, LYZL4, TMEM40, PAPOLB, MYH7, LAMP3, SOHLH1, RNF222, MMP3, OR1B1, KLHL41, CFAP65, CCDC9B, PRSS2, OXGR1, PALMD, GCOM1,
ENDOU, GLOD5, ALDOB, STAB1, PHOSPHO1, CMTM5, GBP4, C2orf66, JAML, EHF, RETREG3, MCFD2, SLC35F3, CCDC112, PIF1, RAB5IF, ERF, ANGPT1, DYNC2H1, EFNB1, DKKL1, NACAD, GPBP1L1, WIZ, CSMD3,
SYT15B, LIX1, RAB29, ANKIB1, GRPR, IKBKE, RAB36, DIP2A, SPAM1, FLRT3, CD1D, MAP3K13, ACTN4, ASCC3, ZC3H4, PAX7, FOXJ1, GRHL2, SORCS2, TCOF1, MYOZ1, DDX31, C11orf65, SELENOO, DDX52,
THAP4, KCNH6, LRRC34, RCL1, PDLIM5, ARHGEF2, DAB1, CNNM2, ARHGAP8, GMEB1, BTG2, TBC1D30, IFTAP, SNTG1, ZNF235, TUBGCP2, PAPPA, PYY, CEBPD, TTC38, CEP85L, AUP1, SLU7, SKP2, CLDN3,
ARL4D, CLK4, SLC52A2, ATP2C1, NALCN, TOP3B, HSD17B11, PRKD1, KLRG2, UQCR11, XKR6, SIMC1, ELL, BTN3A3, DEPDC1, TSPAN18, TAB1, BBS2, ZFTA, TRIM39, GPX4

Decreased expression (142):
- NRG4 (neuregulin 4)
- WSCD2 (WSC domain sialate O sulfotransferase 2)
- C1orf167 (chromosome 1 open reading frame 167)
- PET117 (PET117 cytochrome c oxidase chaperone)
- SOX7 (SRY-box transcription factor 7)
- ZNF319 (zinc finger protein 319)
- CCDC73 (coiled-coil domain containing 73)
- BBS5 (Bardet-Biedl syndrome 5)
- SLC39A4 (solute carrier family 39 member 4)
- C19orf38 (chromosome 19 open reading frame 38)
- TNS4 (tensin 4)
- ARRDC2 (arrestin domain containing 2)
- NPIPA8 (nuclear pore complex interacting protein family member A8)
- PRPF6 (pre-mRNA processing factor 6)
- C17orf100 (chromosome 17 open reading frame 100)
- SHBG (sex hormone binding globulin)
- TNS2 (tensin 2)
- THSD4 (thrombospondin type 1 domain containing 4)
- FXYD2 (FXYD domain containing ion transport regulator 2)
- SET (SET nuclear proto-oncogene)
- BTBD19 (BTB domain containing 19)
- CHRNA10 (cholinergic receptor nicotinic alpha 10 subunit)
- CC2D2B (coiled-coil and C2 domain containing 2B)
- ADH1A (alcohol dehydrogenase 1A (class I), alpha polypeptide)
- SMIM10L2B (small integral membrane protein 10 like 2B)
- STUM (stum, mechanosensory transduction mediator homolog)
- H4C1 (H4 clustered histone 1)
- C4orf50 (chromosome 4 open reading frame 50)
- METTL5 (methyltransferase 5, N6-adenosine)
- NGRN (neugrin, neurite outgrowth associated)
- KIAA0586 (KIAA0586)
- GLIPR1L2 (GLIPR1 like 2)
- SPDYE16 (speedy/RINGO cell cycle regulator family member E16)
- TEK (TEK receptor tyrosine kinase)
- ZNG1F (Zn regulated GTPase metalloprotein activator 1F)
- SERTAD4 (SERTA domain containing 4)
- SOX21 (SRY-box transcription factor 21)
- ANOS1 (anosmin 1)
- NCF1 (neutrophil cytosolic factor 1)
- ADTRP (androgen dependent TFPI regulating protein)
- GARIN1A (golgi associated RAB2 interactor 1A)
- PCDHGB1 (protocadherin gamma subfamily B, 1)
- ZFAND2B (zinc finger AN1-type containing 2B)
- MEIS3 (Meis homeobox 3)
- LCNL1 (lipocalin like 1)
- C1orf105 (chromosome 1 open reading frame 105)
- CDH22 (cadherin 22)
- GDPD4 (glycerophosphodiester phosphodiesterase domain containing 4)
- GP1BA (glycoprotein Ib platelet subunit alpha)
- HAGHL (hydroxyacylglutathione hydrolase like)
- SRRM5 (serine/arginine repetitive matrix 5)
- OSCAR (osteoclast associated Ig-like receptor)
- KLF9 (KLF transcription factor 9)
- EPHA5 (EPH receptor A5)
- P2RX3 (purinergic receptor P2X 3)
- MAGIX (MAGI family member, X-linked)
- CCDC157 (coiled-coil domain containing 157)
- KBTBD2 (kelch repeat and BTB domain containing 2)
- MRAP2 (melanocortin 2 receptor accessory protein 2)
- MINDY2 (MINDY lysine 48 deubiquitinase 2)
- FADS1 (fatty acid desaturase 1)
- CTDNEP1 (CTD nuclear envelope phosphatase 1)
- SBSPON (somatomedin B and thrombospondin type 1 domain containing)
- POLR2K (RNA polymerase II, I and III subunit K)
- ARHGEF6 (Rac/Cdc42 guanine nucleotide exchange factor 6)
- ADAP2 (ArfGAP with dual PH domains 2)
- FBL (fibrillarin rRNA 2'-O-methyltransferase)
- SRRM1 (serine and arginine repetitive matrix 1)
- GTF2E1 (general transcription factor IIE subunit 1)
- LAMTOR5 (late endosomal/lysosomal adaptor, MAPK and MTOR activator 5)
- RBMX (RNA binding motif protein X-linked)
- LARGE1 (LARGE xylosyl- and glucuronyltransferase 1)
- LHPP (phospholysine phosphohistidine inorganic pyrophosphate phosphatase)
- HGH1 (HGH1 cochaperone)
- CCNJL (cyclin J like)
- NUDT21 (nudix hydrolase 21)
- ZBTB7B (zinc finger and BTB domain containing 7B)
- RPL12 (ribosomal protein L12)
- SELENOT (selenoprotein T)
- EML6 (EMAP like 6)
- RBM27 (RNA binding motif protein 27)
- CBR1 (carbonyl reductase 1)
- SEC16A (SEC16 homolog A, endoplasmic reticulum export factor)
- POC5 (POC5 centriolar protein)
- GAL3ST1 (galactose-3-O-sulfotransferase 1)
- SFRP2 (secreted frizzled related protein 2)
- HSPA12A (heat shock protein family A (Hsp70) member 12A)
- POU3F1 (POU class 3 homeobox 1)
- FAM50A (family with sequence similarity 50 member A)
- SUMO4 (small ubiquitin like modifier 4)
- RAB18 (RAB18, member RAS oncogene family)
- H1-4 (H1.4 linker histone, cluster member)
- TMEM100 (transmembrane protein 100)
- SHISAL1 (shisa like 1)
- CFAP52 (cilia and flagella associated protein 52)
- GON7 (GON7 subunit of KEOPS complex)
- DDX6 (DEAD-box helicase 6)
- HCFC1 (host cell factor C1)
- INTS9 (integrator complex subunit 9)
- CNN2 (calponin 2)
- CHST1 (carbohydrate sulfotransferase 1)
- HJV (hemojuvelin BMP co-receptor)
- LYPD3 (LY6/PLAUR domain containing 3)
- GINS2 (GINS complex subunit 2)
- TMEM240 (transmembrane protein 240)
- TMEM79 (transmembrane protein 79)
- SMYD4 (SET and MYND domain containing 4)
- ERCC6 (ERCC excision repair 6, chromatin remodeling factor)
- ZNF470 (zinc finger protein 470)
- RGPD8 (RANBP2 like and GRIP domain containing 8)
- NIPSNAP1 (nipsnap homolog 1)
- WNT5B (Wnt family member 5B)
- ROMO1 (reactive oxygen species modulator 1)
- MKI67 (marker of proliferation Ki-67)
- MTHFD2 (methylenetetrahydrofolate dehydrogenase (NADP+ dependent) 2, methenyltetrahydrofolate cyclohydrolase)
- SNW1 (SNW domain containing 1)
- BUD23 (BUD23 rRNA methyltransferase and ribosome maturation factor)
- FYB2 (FYN binding protein 2)
- HIGD1C (HIG1 hypoxia inducible domain family member 1C)
- ELOF1 (elongation factor 1)
- PEX5 (peroxisomal biogenesis factor 5)
- GPR135 (G protein-coupled receptor 135)
- IRAK1 (interleukin 1 receptor associated kinase 1)
- HSF5 (heat shock transcription factor 5)
- COL5A2 (collagen type V alpha 2 chain)
- ZNF395 (zinc finger protein 395)
- GALNT17 (polypeptide N-acetylgalactosaminyltransferase 17)
- LRIF1 (ligand dependent nuclear receptor interacting factor 1)
- SDCCAG8 (SHH signaling and ciliogenesis regulator SDCCAG8)
- BDH2 (3-hydroxybutyrate dehydrogenase 2)
- LSM8 (LSM8 homolog, U6 small nuclear RNA associated)
- PKP2 (plakophilin 2)
- MPP2 (MAGUK p55 scaffold protein 2)
- BST2 (bone marrow stromal cell antigen 2)
- NDUFB9 (NADH:ubiquinone oxidoreductase subunit B9)
- TBCC (tubulin folding cofactor C)
- ZNF502 (zinc finger protein 502)
- DNAH11 (dynein axonemal heavy chain 11)
- AOX1 (aldehyde oxidase 1)
- ST8SIA2 (ST8 alpha-N-acetyl-neuraminide alpha-2,8-sialyltransferase 2)
- FBH1 (F-box DNA helicase 1)
- PCNX2 (pecanex 2)
